Set: Compe
Species: Homo sapiens
Database: Enrichr library LINCS L1000 Chem Pert Consensus Sigs
Set type: genes differentially expressed after treatment with a drug or compound
Resource: https://maayanlab.cloud/sigcom-lincs/#/Download

Up-regulated or higher (247):
ACSL1, ADA2, ADAM28, ADCY1, ADGRG1, ADNP, AGAP1, AKAP9, APBA2, ARHGEF2, ARID4B, ASPN, ASS1, ATP10B, ATP8A1, ATP9A, AUTS2, BAZ2B, BCHE, BCL11A, BCL2A1, BMI1, BNIP3, C7, CAMK2N1,
CBLB, CCND1, CCNG2, CDC25B, CDH3, CDH6, CDK14, CDK19, CDK5RAP3, CEACAM5, CELSR3, CEMIP, CEMIP2, CES1, CHGA, CHGB, CHSY1, CLEC11A, CNOT8, COMMD3, CRMP1, CTSE, CXADR, DACH1, DBN1,
DCHS1, DCX, DECR1, DHRS9, DIP2C, DKK1, DMXL2, DNAJC12, DST, ELAVL4, EMX2, EPS8, ERCC5, ESR1, EVL, EYA1, FAP, FBN2, FGF9, FGG, FIS1, FLRT3, FNBP1L, FOXG1, FRY,
FXYD3, GAA, GDI1, GFRA1, GLCE, GLRX, GPR153, GSE1, GSTA4, GTPBP8, HERC1, HMGB3, HSD11B2, IDH2, IGFBP5, INA, INSM1, IP6K2, IRF9, IRS1, ITFG1, ITGA4, IVNS1ABP, JUND, KAT6B,
KCNJ2, KDM5B, KIF1B, KIF5C, KLHL24, KLK10, KLRK1, LAMB1, LAMP5, LONP2, LOXL1, LPAR2, LPXN, MAB21L1, MAP2K6, MAP4K4, MAPKAPK2, MCF2L, MCTP2, MEIS1, MEX3D, MICAL1, MINDY1, MLLT11, MLPH,
MOAP1, MSLN, MSRA, MTMR11, MUC16, MUC5B, MYL6B, MYT1, NDUFB1, NELL2, NEUROD1, NKAIN1, NPEPL1, NPTX1, NPTX2, NPY1R, NR2F1, NSG2, NUDT11, NUMA1, OGA, PAN2, PARP6, PCBP4, PCMTD2,
PDGFD, PDGFRA, PEG3, PELI2, PGBD5, PGC, PHLDA1, PIK3R3, PIN1, PLPPR1, PLXNC1, PNMA1, PRSS23, PTCH1, PTGS2, PTOV1, PTP4A1, PTPRN2, QDPR, RAB8B, RABAC1, RASA4, RASSF2, RBP1, REC8,
RERE, RHOBTB1, RIPOR2, RNF144A, RNF44, RTN1, SATB2, SCGB2A1, SCN3A, SCNN1A, SEC14L1, SEMA3C, SEMA4C, SERPINA5, SERPINF1, SEZ6L2, SGCB, SH3BP4, SH3BP5, SHROOM2, SHTN1, SLC2A6, SLC35E2B, SLC39A8, SLC67A1,
SMARCA4, SNAP25, SNX11, SOX11, SOX4, SPAG5, SPINK4, SQOR, ST3GAL5, ST7, STAR, STC1, STMN1, STMN2, STX3, STXBP1, SULT1B1, SYT1, TAGLN3, TBX2, TCF4, TFAP2A, TFF1, TGFB3, TIA1,
TIPRL, TKTL1, TLE4, TLR4, TMX4, TNPO2, TP53I3, TRAF4, TRIB2, TSC22D1, TSG101, TSPAN1, TTC3, TXNIP, UBE2L6, UBE2S, USP3, YPEL5, ZFAND5, ZMIZ1, ZNF532, ZSWIM8

Down-regulated or lower (244):
OLFML2A, PYGL, CSRP1, PSMG1, CH25H, ENOSF1, PSAT1, FOXC1, GDF15, KRT7, STC2, TRIM14, GPM6B, RRS1, DEFA4, ARAP2, GAREM1, LPP, PPP2R5A, HSDL2, EIF5A, ASCC3, PLSCR1, SERPINE1, RAB11FIP1,
DSG2, HELLS, KRT13, TRIB3, FRZB, CXCR4, GBP1, ANXA11, HSPA6, MYL9, ITGB2, PAWR, CLU, FZD5, CSRP2, HMGA2, HSPA8, GREM1, LGALS3, RPA3, BBOX1, CTSL, SLC7A11, G0S2, PRTN3,
AKR1C1, ATP1A2, HSPA2, GALNT7, CD40, SLC3A2, FABP7, BCAP31, NOTCH2, MLF1, MCM3, ENO1, VCAM1, EGF, EIF4EBP1, SLC7A5, NPC2, PLTP, MFAP3L, WASF3, MCM6, COBLL1, PTPRZ1, GJA1, BMP2,
BCL2, ID1, FGFR2, PTPN13, ALDH5A1, SMAD1, CRY1, LEPR, NTRK2, SDC2, FHL1, TCFL5, LYZ, PRODH, HOXD1, ACTN1, GATM, PYCR1, EIF2S2, CHI3L2, ATF3, MCUB, C1QA, DSE, ALOX5,
HSPE1, TPD52, PRPS1, CLIC1, CYTL1, PGAM1, PDLIM4, FERMT2, ETS2, AMMECR1, SOX9, DHRS2, ARHGAP5, SPRY2, GNG12, EMP1, RNASE1, DAPK1, PHGDH, SPATS2L, GPNMB, OAT, KRT14, CD99, PIP,
PRKD3, SC5D, LCN2, ANXA4, CALML5, HERC5, AEBP1, AKR1C2, RRAGD, FABP5, GCLM, DSP, ANXA1, HMGCS2, IGFBP3, PSMD10, CCN1, ARL4C, S100A10, TMBIM6, CAVIN1, NOTCH3, FGFR1, SAV1, SLC16A1,
TAGLN, TPM1, ARG1, TGFBI, LTF, TUBD1, PCOLCE2, GSTP1, BCAT1, TTYH1, ACKR3, PCK2, HES1, APOA1, KRT15, S100A6, CYP1B1, TOM1L1, SLC30A1, PLBD1, VAMP8, MCUR1, CBS, NQO2, TMEM267,
PRDX1, MCAM, MYBPC1, SLC39A14, ERG, ALDH2, ENOPH1, IFI30, OLFM4, ZFP36L2, MT3, HHEX, TXN, S100A11, FZD7, AK4, COL4A2, ERBB2, SCAF11, MMP9, KRT8, AQP4, HMGCS1, NUSAP1, C1QB,
YBX3, FGFR3, EFEMP1, COL4A1, FGL2, SORBS1, LIG1, AXL, FMOD, GPC3, TUBB6, APOB, TSPAN8, XPOT, CTDSPL, EGR2, TFRC, MCM5, SOWAHC, CD58, LIPA, COL2A1, INPP1, FLNB, SYNM,
ID3, LITAF, CRK, MAPKAPK3, AQP3, CLC, TACSTD2, MEOX2, TAF9, CCN2, RAB13, PSIP1, ELANE, CRISP3, TCEA1, MATN2, HEBP1, IL13RA1, DNAJA3
